Gene set: BRD-K37687095_AZD-8330_HEPG2_24_h_10_um
Species: Homo sapiens
Database: Harmonizome dataset LINCS L1000 CMAP Signatures of Differentially Expressed Genes for Small Molecules
Set type: small molecule perturbation
Association: gene-small molecule associations by differential expression of gene following small molecule perturbation
Measurement: gene expression by L1000 assay

Increased expression (120):
- ALDOB (aldolase, fructose-bisphosphate B)
- LYPD1 (LY6/PLAUR domain containing 1)
- FGFR3 (fibroblast growth factor receptor 3)
- RARRES2 (retinoic acid receptor responder 2)
- TUBB2A (tubulin beta 2A class IIa)
- MAF (MAF bZIP transcription factor)
- 1060P11.3
- FABP1 (fatty acid binding protein 1)
- SELENOP (selenoprotein P)
- CDK14 (cyclin dependent kinase 14)
- FGG (fibrinogen gamma chain)
- LIMCH1 (LIM and calponin homology domains 1)
- BDH2 (3-hydroxybutyrate dehydrogenase 2)
- MINDY1 (MINDY lysine 48 deubiquitinase 1)
- FEZ1 (fasciculation and elongation protein zeta 1)
- CFB (complement factor B)
- STAT3 (signal transducer and activator of transcription 3)
- NMRK1 (nicotinamide riboside kinase 1)
- HECA (HECA ribonucleoprotein granule regulator)
- PNRC1 (proline rich nuclear receptor coactivator 1)
- HMOX1 (heme oxygenase 1)
- NINJ1 (ninjurin 1)
- HPGD (15-hydroxyprostaglandin dehydrogenase)
- SERPINF1 (serpin family F member 1)
- BBOX1 (gamma-butyrobetaine hydroxylase 1)
- ALAD (aminolevulinate dehydratase)
- AKR1C3 (aldo-keto reductase family 1 member C3)
- DEFB1 (defensin beta 1)
- AKR1C1 (aldo-keto reductase family 1 member C1)
- C5 (complement C5)
- TSKU (tsukushi, small leucine rich proteoglycan)
- SLPI (secretory leukocyte peptidase inhibitor)
- HSD11B2 (hydroxysteroid 11-beta dehydrogenase 2)
- ALDH6A1 (aldehyde dehydrogenase 6 family member A1)
- SEMA5A (semaphorin 5A)
- CRYAB (crystallin alpha B)
- TUBB2B (tubulin beta 2B class IIb)
- HMGCS2 (3-hydroxy-3-methylglutaryl-CoA synthase 2)
- TMT1A (thiol methyltransferase 1A)
- EPHX1 (epoxide hydrolase 1)
- CCNG2 (cyclin G2)
- EFS (embryonal Fyn-associated substrate)
- SRD5A1 (steroid 5 alpha-reductase 1)
- NUPR1 (nuclear protein 1, transcriptional regulator)
- PAPSS2 (3'-phosphoadenosine 5'-phosphosulfate synthase 2)
- PLAAT4 (phospholipase A and acyltransferase 4)
- ADGRG2 (adhesion G protein-coupled receptor G2)
- HLA-B (major histocompatibility complex, class I, B)
- FOXO4 (forkhead box O4)
- SPINK1 (serine peptidase inhibitor Kazal type 1)
- DDX3Y (DEAD-box helicase 3 Y-linked)
- TNS3 (tensin 3)
- SCNN1A (sodium channel epithelial 1 subunit alpha)
- CLU (clusterin)
- KLHDC2 (kelch domain containing 2)
- HOXA5 (homeobox A5)
- HP (haptoglobin)
- GSTA1 (glutathione S-transferase alpha 1)
- PIK3R1 (phosphoinositide-3-kinase regulatory subunit 1)
- HMGCS1 (3-hydroxy-3-methylglutaryl-CoA synthase 1)
- PDGFD (platelet derived growth factor D)
- BHMT (betaine--homocysteine S-methyltransferase)
- GSTA4 (glutathione S-transferase alpha 4)
- NFIL3 (nuclear factor, interleukin 3 regulated)
- PECR (peroxisomal trans-2-enoyl-CoA reductase)
- PSMB8 (proteasome 20S subunit beta 8)
- PDCD4 (programmed cell death 4)
- ADIRF (adipogenesis regulatory factor)
- AKR1C2 (aldo-keto reductase family 1 member C2)
- GATM (glycine amidinotransferase)
- ERBB2 (erb-b2 receptor tyrosine kinase 2)
- ADGRL3 (adhesion G protein-coupled receptor L3)
- ACAA1 (acetyl-CoA acyltransferase 1)
- PCK1 (phosphoenolpyruvate carboxykinase 1)
- ID2 (inhibitor of DNA binding 2)
- SLC4A4 (solute carrier family 4 member 4)
- PPP1R3C (protein phosphatase 1 regulatory subunit 3C)
- FGFR2 (fibroblast growth factor receptor 2)
- FADS1 (fatty acid desaturase 1)
- ABCC6 (ATP binding cassette subfamily C member 6)
- EIF1AY (eukaryotic translation initiation factor 1A Y-linked)
- CEBPA (CCAAT enhancer binding protein alpha)
- DENND2D (DENN domain containing 2D)
- MTSS1 (MTSS I-BAR domain containing 1)
- KCNJ16 (potassium inwardly rectifying channel subfamily J member 16)
- EFNA1 (ephrin A1)
- PTPRZ1 (protein tyrosine phosphatase receptor type Z1)
- TF (transferrin)
- XYLT1 (xylosyltransferase 1)
- CES1 (carboxylesterase 1)
- ACSL1 (acyl-CoA synthetase long chain family member 1)
- RNASE4 (ribonuclease A family member 4)
- UGT2B28 (UDP glucuronosyltransferase family 2 member B28)
- CX3CR1 (C-X3-C motif chemokine receptor 1)
- FDPS (farnesyl diphosphate synthase)
- PYCARD (PYD and CARD domain containing)
- GPRC5B (G protein-coupled receptor class C group 5 member B)
- GLUL (glutamate-ammonia ligase)
- TNFSF10 (TNF superfamily member 10)
- ANXA4 (annexin A4)
- KDM5D (lysine demethylase 5D)
- ALDH3A2 (aldehyde dehydrogenase 3 family member A2)
- AHNAK2 (AHNAK nucleoprotein 2)
- SNN (stannin)
- CCDC28A (coiled-coil domain containing 28A)
- ST6GALNAC2 (ST6 N-acetylgalactosaminide alpha-2,6-sialyltransferase 2)
- IL17RB (interleukin 17 receptor B)
- GPM6B (glycoprotein M6B)
- CAT (catalase)
- CYP4B1 (cytochrome P450 family 4 subfamily B member 1)
- OLFM4 (olfactomedin 4)
- HMGN3 (high mobility group nucleosomal binding domain 3)
- GOLGA8H (golgin A8 family member H)
- NBR1 (NBR1 autophagy cargo receptor)
- SERPINA5 (serpin family A member 5)
- RETREG1 (reticulophagy regulator 1)
- SGCE (sarcoglycan epsilon)
- PVALB (parvalbumin)
- S100A8 (S100 calcium binding protein A8)
- FADS2 (fatty acid desaturase 2)

Decreased expression (92):
- VCAN (versican)
- TFF1 (trefoil factor 1)
- SLC16A3 (solute carrier family 16 member 3)
- ENC1 (ectodermal-neural cortex 1)
- HBEGF (heparin binding EGF like growth factor)
- NETO2 (neuropilin and tolloid like 2)
- PDLIM5 (PDZ and LIM domain 5)
- SPRY2 (sprouty RTK signaling antagonist 2)
- NOP16 (NOP16 nucleolar protein)
- ERG (ETS transcription factor ERG)
- GLIPR1 (GLI pathogenesis related 1)
- LIF (LIF interleukin 6 family cytokine)
- EGR3 (early growth response 3)
- IFRD2 (interferon related developmental regulator 2)
- THBS1 (thrombospondin 1)
- RRS1 (regulator of ribosome synthesis 1)
- FOSL1 (FOS like 1, AP-1 transcription factor subunit)
- F2RL1 (F2R like trypsin receptor 1)
- AREG (amphiregulin)
- ADAM9 (ADAM metallopeptidase domain 9)
- ENO1 (enolase 1)
- ITPR1 (inositol 1,4,5-trisphosphate receptor type 1)
- KRT18 (keratin 18)
- CXCL8 (C-X-C motif chemokine ligand 8)
- DUSP5 (dual specificity phosphatase 5)
- ICAM1 (intercellular adhesion molecule 1)
- GPRC5A (G protein-coupled receptor class C group 5 member A)
- IGHM (immunoglobulin heavy constant mu)
- ENO2 (enolase 2)
- SMURF2 (SMAD specific E3 ubiquitin protein ligase 2)
- FAT1 (FAT atypical cadherin 1)
- IER3 (immediate early response 3)
- NOLC1 (nucleolar and coiled-body phosphoprotein 1)
- INHBA (inhibin subunit beta A)
- PHLDA2 (pleckstrin homology like domain family A member 2)
- MRPS16 (mitochondrial ribosomal protein S16)
- HES1 (hes family bHLH transcription factor 1)
- AKAP12 (A-kinase anchoring protein 12)
- KRT8 (keratin 8)
- FHL2 (four and a half LIM domains 2)
- COL1A1 (collagen type I alpha 1 chain)
- TSPAN5 (tetraspanin 5)
- ITGA6 (integrin subunit alpha 6)
- ABCE1 (ATP binding cassette subfamily E member 1)
- SPTBN1 (spectrin beta, non-erythrocytic 1)
- PUS7 (pseudouridine synthase 7)
- ACTN1 (actinin alpha 1)
- BASP1 (brain abundant membrane attached signal protein 1)
- HSPA8 (heat shock protein family A (Hsp70) member 8)
- MYC (MYC proto-oncogene, bHLH transcription factor)
- NUP88 (nucleoporin 88)
- INPP1 (inositol polyphosphate-1-phosphatase)
- HMGA1 (high mobility group AT-hook 1)
- DUSP6 (dual specificity phosphatase 6)
- ITGB5 (integrin subunit beta 5)
- CXCL1 (C-X-C motif chemokine ligand 1)
- TFPI (tissue factor pathway inhibitor)
- RRM2 (ribonucleotide reductase regulatory subunit M2)
- TIMM9 (translocase of inner mitochondrial membrane 9)
- COL4A2 (collagen type IV alpha 2 chain)
- TNC (tenascin C)
- CCN1 (cellular communication network factor 1)
- POU2AF1 (POU class 2 homeobox associating factor 1)
- SERPINE1 (serpin family E member 1)
- PHLDA1 (pleckstrin homology like domain family A member 1)
- TM4SF1 (transmembrane 4 L six family member 1)
- DKK1 (dickkopf Wnt signaling pathway inhibitor 1)
- PLOD2 (procollagen-lysine,2-oxoglutarate 5-dioxygenase 2)
- TNFRSF12A (TNF receptor superfamily member 12A)
- LGALS8 (galectin 8)
- BAG2 (BAG cochaperone 2)
- FABP5 (fatty acid binding protein 5)
- MAFF (MAF bZIP transcription factor F)
- STEAP1 (STEAP family member 1)
- PLAU (plasminogen activator, urokinase)
- COL6A3 (collagen type VI alpha 3 chain)
- TIMP1 (TIMP metallopeptidase inhibitor 1)
- EPHA2 (EPH receptor A2)
- SOX4 (SRY-box transcription factor 4)
- CST1 (cystatin SN)
- GLRX (glutaredoxin)
- XIST (X inactive specific transcript)
- YRDC (yrdC N6-threonylcarbamoyltransferase domain containing)
- RCC1 (regulator of chromosome condensation 1)
- RGS4 (regulator of G protein signaling 4)
- SNAPC1 (small nuclear RNA activating complex polypeptide 1)
- ELK3 (ETS transcription factor ELK3)
- GAL (galanin and GMAP prepropeptide)
- GTPBP8 (GTP binding protein 8)
- ADM (adrenomedullin)
- LGR5 (leucine rich repeat containing G protein-coupled receptor 5)
- TRAPPC3 (trafficking protein particle complex subunit 3)
